Organism: Rattus norvegicus
Source: Enrichr library TG GATES 2020
Set type: genes differentially expressed in rat or human cells and tissues after a compound
Resource: https://toxico.nibiohn.go.jp/english/

Genes (90):
- Acer2 (alkaline ceramidase 2)
- Adgre1 (adhesion G protein-coupled receptor E1)
- Angptl4 (angiopoietin-like 4)
- Ap1s2 (adaptor related protein complex 1 subunit sigma 2)
- Apol9a (apolipoprotein L9a)
- Por (cytochrome p450 oxidoreductase)
- Arhgef26 (Rho guanine nucleotide exchange factor 26)
- Bcl2l11 (Bcl2-like 11)
- Cd5l (Cd5 molecule-like)
- Cdc42ep4 (CDC42 effector protein 4)
- Cish (cytokine inducible SH2-containing protein)
- Cldn3 (claudin 3)
- Clec4a3 (C-type lectin domain family 4, member A3)
- Clec4f (C-type lectin domain family 4, member F)
- Crem (cAMP responsive element modulator)
- Cry1 (cryptochrome circadian regulator 1)
- Csf1r (colony stimulating factor 1 receptor)
- Cybb (cytochrome b-245 beta chain)
- Dguok (deoxyguanosine kinase)
- Dusp1 (dual specificity phosphatase 1)
- Edem1 (ER degradation enhancing alpha-mannosidase like protein 1)
- Enc1 (ectodermal-neural cortex 1)
- Fcer1g (Fc epsilon receptor Ig)
- Filip1l (filamin A interacting protein 1-like)
- Foxa2 (forkhead box A2)
- Foxo3 (forkhead box O3)
- Fyb1 (FYN binding protein 1)
- Gadd45g (growth arrest and DNA-damage-inducible, gamma)
- Gpr146 (G protein-coupled receptor 146)
- Gskip (GSK3B interacting protein)
- Gucy1b1 (guanylate cyclase 1 soluble subunit beta 1)
- Hdac2 (histone deacetylase 2)
- Herpud1 (homocysteine inducible ER protein with ubiquitin like domain 1)
- Hes1 (hes family bHLH transcription factor 1)
- Hnrnpu (heterogeneous nuclear ribonucleoprotein U)
- Hyls1 (HYLS1, centriolar and ciliogenesis associated)
- Igsf6 (immunoglobulin superfamily, member 6)
- Il1a (interleukin 1 alpha)
- Il6r (interleukin 6 receptor)
- Inhba (inhibin subunit beta A)
- Ip6k2 (inositol hexakisphosphate kinase 2)
- Irf2bp2 (interferon regulatory factor 2 binding protein 2)
- Jund (JunD proto-oncogene, AP-1 transcription factor subunit)
- Klf13 (KLF transcription factor 13)
- Klf15 (KLF transcription factor 15)
- Klf2 (KLF transcription factor 2)
- Ldaf1 (lipid droplet assembly factor 1)
- Lox (lysyl oxidase)
- Lpin1 (lipin 1)
- Mfsd2a (MFSD2 lysolipid transporter A, lysophospholipid)
- Mrpl43 (mitochondrial ribosomal protein L43)
- Ms4a6a (membrane spanning 4-domains A6A)
- Nfe2l2 (NFE2 like bZIP transcription factor 2)
- Nfil3 (nuclear factor, interleukin 3 regulated)
- Nrep (neuronal regeneration related protein)
- Nsun4 (NOP2/Sun RNA methyltransferase 4)
- Osgin1 (oxidative stress induced growth inhibitor 1)
- Pcdh18 (protocadherin 18)
- Phlda3 (pleckstrin homology-like domain, family A, member 3)
- Pla2g12a (phospholipase A2, group XIIA)
- Polg2 (DNA polymerase gamma 2, accessory subunit)
- Ppp1r10 (protein phosphatase 1, regulatory subunit 10)
- Pptc7 (protein phosphatase targeting COQ7)
- Proser2 (proline and serine rich 2)
- Pyroxd2 (pyridine nucleotide-disulphide oxidoreductase domain 2)
- R3hdm2 (R3H domain containing 2)
- Rasgef1b (RasGEF domain family, member 1B)
- Rbpj (recombination signal binding protein for immunoglobulin kappa J region)
- Rcan1 (regulator of calcineurin 1)
- Retreg1 (reticulophagy regulator 1)
- Rnf152 (ring finger protein 152)
- Rsrp1 (arginine and serine rich protein 1)
- RT1-Ba (RT1 class II, locus Ba)
- Rtp3 (receptor (chemosensory) transporter protein 3)
- Scpep1 (serine carboxypeptidase 1)
- Serpina5 (serpin family A member 5)
- Sgk1 (serum/glucocorticoid regulated kinase 1)
- Siglecf (sialic acid binding Ig-like lectin F)
- Slc15a3 (solute carrier family 15 member 3)
- Slfn3 (schlafen 3)
- Slpi (secretory leukocyte peptidase inhibitor)
- Spic (Spi-C transcription factor)
- Spring1 (SREBF pathway regulator in golgi 1)
- Tsc22d3 (TSC22 domain family, member 3)
- Twnk (twinkle mtDNA helicase)
- Usp18 (ubiquitin specific peptidase 18)
- Usp2 (ubiquitin specific peptidase 2)
- Zfp189 (zinc finger protein 189)
- Zfp354a (zinc finger protein 354A)
- Zfp933 (zinc finger protein 933)

Gene list: 28d PH
